MCF7 SRT3025 HCL 10UM 24H
Homo sapiens, Enrichr library Sciplex Drug Perturbation Signatures 2025

Set type: genes differentially expressed after treatment with a drug or compound
Resource: https://jaspar.elixir.no/

Up-regulated or higher (499):
DDX23, ST6GALNAC2, CLTC, CERT1, ATXN7L1, MTCH2, RPL38, GAPDH, ARFGEF2, UBL4A, GRN, ESYT1, FAR1, UBXN4, YME1L1, RPS4X, WDR62, TRIR, TRIM56, ESYT2, ORAI2, BSG, FERMT2, PIGN, RPS6,
FTH1, RPL31, TRIM28, ZSCAN5A, ERBB3, LOC112694756, TRIM37, MBOAT7, KRT8, SNX29, TXNRD1, PRKCSH, ALG3, AGPAT2, ZNRF1, EIF1, ACTG1, RDX, COX6A1, UBE2E1, CST3, METTL2A, PRKCA, WDFY3, PTMA,
TACC1, CCT7, FBH1, SERP1, DSTN, MAN2A1, TRIO, PUS7, RPL13A, TAF15, NSD3, UBE2B, MFSD6, RPL7L1, CUTA, KDM4A, PGP, TMED8, CCND1, SLA2, CYRIB, AGFG1, LGALS3, CHD7, ATXN7,
TMEM120B, SATB2, BIRC6, RPS8, RNF115, PPP1R15B, LNPEP, SLC44A2, DIAPH2, RBL1, FOXN3, SERBP1, TECPR2, ITPK1, RAD23B, HIPK2, TENT5A, ASH1L, RPL7A, RPS14, CPT2, N4BP2, H3-3B, TOB2, RPL30,
NUP210L, WDR44, LURAP1L, KRT19, R3HDM2, CHURC1, ENOSF1, RPS17, CDIPT, SH3D19, SGMS1, CLSTN2, POLR1D, EIF4B, PHPT1, RPL32, SLC25A5, GOLGA4, PRR12, CMTM8, SYAP1, CNNM2, DIDO1, JOSD2, MARVELD2,
ATP6V1G1, RPS5, NCAM2, ECE1, MUSK, PTPRK, RPS16, EMC2, SPG11, SPG21, TSC22D4, SLC7A2, HNRNPUL1, TLK2, TBK1, RPS15A, UBR2, CLTB, MYO9A, SUCO, NSD1, MCM7, PSMD4, ARHGAP10, SMCHD1,
KLHL22, ZFYVE9, TAPBP, DAAM1, PRPF4, DAND5, SOX4, RPS3, RPL39, GABPB1, PTRH2, UBA52, RPS21, MYL6, TBL1X, HDGFL3, TCAIM, SPTSSB, GLCE, GFUS, PREX1, PPP1CA, SLC39A1, CPT1A, RSRC1,
HADHA, WDFY1, RPL35A, RCL1, B4GALT1, SLC4A7, EIF6, USP39, JAK1, MED13L, ENAH, PTEN, MYOF, BRIP1, KRIT1, POGZ, SLC25A16, RTN3, COPB2, PRKDC, DEK, IQCK, VPS13A, CEPT1, ACBD6,
MYO5C, PMEPA1, PPP3CB, TRPS1, QRICH1, PPDPF, JUP, SPRED2, ZNF787, MACC1, TK1, EMC4, SLC6A14, RPL11, CASK, SIDT1, HSPB1, PTBP1, EGR1, WWTR1, HDAC8, ITGB4, DLG5, ARF1, NVL,
ATP11B, TEX14, FBXO31, APRT, MYH9, TIAM1, GREB1, ARHGEF3, MTDH, NAA50, CMIP, IRF3, FBXL18, BASP1, ANKS1B, RPL29, ARHGAP32, GPD2, MORC2, ZHX2, ATRNL1, KMT2C, EEA1, EIF3H, AHNAK,
GNAQ, RRP1B, RHOBTB3, ERBB4, TFF1, RPL28, COX8A, CASP8AP2, MRTFA, LY6E, SNF8, POFUT3, TMSB10, GNAS, RPLP1, PSMG2, UBR4, MYL12A, NT5C3A, RAB31, ATP5MJ, DIP2C, RPL18, S100A10, HERC4,
SAE1, PHACTR2, NCAPG2, PTPN11, BCL2, PEDS1, CTNNB1, HRNR, MRPL13, FAM20B, TMBIM6, COX7A2, KIAA0319L, PDXK, ANKRD17, STRBP, MAP3K20, RAD51C, USP1, SNX13, ISY1-RAB43, RPL35, H2AZ2, PARN, PKM,
NEBL, CEP170, LAMA5, HSP90AB1, WIPF1, NFAT5, SRRT, MYH14, IGF1R, KLF3, SIKE1, SEMA3C, VPS51, CD9, RPS24, ARL6IP1, POTEF, TTC39A, SCAI, DOCK6, GRINA, RPL8, SEC22B, PTPN21, RNASE1,
PAFAH1B1, ARID2, AGAP1, CHEK2, MAML3, ROCK2, ZNF83, PPIB, EIF2S1, JMJD1C, CPSF2, RANBP9, SLTM, UBE2G1, HSPA9, PTPRE, EEF2, NDUFS8, COMMD1, GNPTAB, YTHDC2, BMP7, RNASEH2A, TRERF1, ACTN4,
VDAC2, CLU, HEATR6, SLC7A5, SDK1, ICMT, PITPNA, GNB2, SPIRE1, CENPB, FZD6, DSTYK, MYO10, KARS1, DNAJC22, FAF2, RARA, SUMO2, POLR2L, CSDE1, MICU1, PDE8A, POLR2A, S100A11, DOK7,
PCED1B, CCNI, ACTN1, TMEM181, ATG7, FXYD3, H2BC5, SRSF4, CALM1, LRRC58, RC3H1, RPS9, STARD10, BRI3BP, SLC35E1, ANKIB1, GSK3B, SETD5, RPS29, RPL15, CCT3, NR2C2, KIF5B, ENO1, SYT1,
DFFA, ARB2A, ABAT, CHMP2A, SRP14, ATP1B1, BCL7A, RPSA, EEF1A2, TMEM150C, ASAP1, PPP1R7, SQSTM1, TUBA1B, DBI, SLC25A1, FBXO11, H4C3, LYPD6B, RPS12, RBBP6, NHSL1, STYXL1, SLC7A1, KMT5B,
PARP8, MICU2, ZDHHC12, RBM15, SMARCC1, ERC2, YES1, LAMP2, CPSF7, CREBBP, FAM234A, RANBP17, KYNU, FNDC3B, SLC3A2, RAB22A, PSMA7, SP3, CAPN2, SEC23IP, NOL11, LDLRAD4, RPL37A, ACSL3, CAMSAP2,
PPP1R13B, DST, CSPP1, LRRFIP1, ITPRID2, RPL37, ARHGDIA, ENOX2, MDM2, TASOR2, SLC39A6, TMEM192, AK1, RNASE12, BZW2, ATP2B1, RPLP0, ARID1A, LMBR1, PRKG1, KRT18, PDAP1, BDP1, POU2F1, RPS27A,
USP48, NUP188, PSMA4, RYK, RERE, PRMT1, SLC35D4, GPR137, ZMYND11, TPGS2, RPS19, ANAPC11, RRAS2, EMP2, DNAJC8, GPC6, RAB10, PKP4, CDC37, RPS11, DLGAP3, COA1, FMNL2, GPD1L

Down-regulated or lower (499):
ABCC4, ABHD2, ABL1, ACIN1, ACTR3B, ADAMTS19, ADARB1, ADIPOR2, AFF4, AKAP10, AKAP8L, AKR1A1, ALMS1, ANK3, ANKFY1, ANKRD13C, ANKRD13D, ANKRD50, APOD, AREG, ARHGAP11B, ARHGAP12, ARHGAP26, ARID4B, ARMH4,
ARPC3, ATOSA, ATP6AP1, ATP9A, AUTS2, BAZ1B, BAZ2A, BBX, BCAR3, BCAS3, BCAS4, BCL2L1, BCL7C, BCL9L, BCLAF1, BMPR2, BPTF, BRAF, BRD8, BTAF1, BTBD9, CA12, CA8, CABLES1, CACNG4,
CADM1, CAMKMT, CAMTA1, CAPN8, CCNK, CCSER1, CCT2, CCT5, CD2AP, CD58, CD81, CDK8, CDKAL1, CDYL, CELSR1, CELSR2, CEP104, CEP128, CEP350, CFAP44, CFDP1, CHCHD2, CHD4, CHD6, CIZ1,
CKAP5, CNKSR3, CPA6, CRADD, CRIP2, CRTC3, CSNK1A1, CSTF3, CTBP2, CTSD, CUL3, CUL4A, CUX1, CYB561, DAGLB, DARS1, DCAF7, DCDC2, DDHD1, DDX10, DDX5, DDX6, DENND1B, DENND5A, DHRS7B,
DLG1, DLGAP5, DNAAF9, DPH6, DPP9, DSCAM, DTNB, EDEM3, EIF3A, EIF4G1, EIF4G3, ELAPOR1, ELOF1, EMCN, EML5, EMSY, EPB41L1, EPB41L2, EPHA4, EPN2, ERBIN, ERP44, ERRFI1, ESR1, EVL,
EXOC4, EXOC6B, FAF1, FAM13B, FAM193A, FANCA, FANCL, FARSB, FBXL20, FBXO34, FBXW11, FBXW4, FBXW8, FDPS, FGF12, FGF13, FKBP15, FLAD1, FMN1, FNBP4, FREM2, FRMD5, FRYL, FTO, FUT8,
GAA, GADD45GIP1, GALC, GAN, GAPVD1, GATA3, GATAD2A, GFOD2, GFRA1, GIGYF2, GLG1, GLRA3, GNA14, GOLPH3, GPATCH2L, GPRC5A, GREB1L, GRHL2, GSE1, GTF3C1, GUSB, H2AC6, HAGH, HECTD4, HELZ,
HIVEP3, HMCN1, HMGN1, HNRNPH1, HS3ST3A1, HSP90B1, HUWE1, IDI1, IFI6, IGFBP5, INPP4B, IP6K1, IPO7, IRAK1BP1, ITPR2, IWS1, KCNK6, KDM2A, KDM2B, KDM3A, KIF16B, KIF18A, KIF4A, KMT2A, KNL1,
KPNA2, KRCC1, KTN1, LAMC1, LARGE1, LARP1, LARP4B, LATS1, LGALS3BP, LMNA, LMX1B, LONP2, LRBA, LRCH1, LRMDA, LRP1B, MAGED2, MAGI3, MALRD1, MAN1A1, MAN1A2, MAP7, MAPK1IP1L, MAPK8, MAPK8IP3,
MARK3, MBD5, MCU, MECOM, MECP2, MED12L, MGRN1, MIDEAS, MIS18BP1, MKLN1, MMP16, MON2, MORF4L2, MPP7, MREG, MROH1, MSI2, MTHFD1L, MTR, MYO1B, N4BP2L2, NAPEPLD, NAV1, NBEAL1, NCKAP1,
NCKAP5, NCOA3, NCOA6, NCOR1, NDUFS1, NDUFS4, NEDD9, NEMF, NF1, NFIB, NHERF1, NIBAN2, NLK, NOP58, NPAS3, NQO1, NR2F2, NR2F6, NR6A1, NRDC, NRDE2, NRG3, NSD2, NSMCE2, NUBP2,
NUDT5, NUP160, PACS1, PAPOLA, PARD3B, PARD6B, PATJ, PBX1, PCLO, PCNX4, PCSK6, PDIA6, PDS5A, PDSS2, PEBP1, PGGT1B, PHF20, PI4KB, PIF1, PIGT, PIK3R1, PITPNC1, PKN2, PLCB1, PLEKHB2,
PLK2, PLXNA4, PLXND1, POLG2, POLK, POLR1A, POMT2, PPM1D, PPM1E, PPM1G, PPP2R2A, PPP4R1, PPP6R3, PRICKLE2, PRKAR2A, PRKCE, PROSER2, PRPF8, PRR11, PRSS8, PSMB1, PSMC5, PSPC1, PTBP3, PTGES2,
PTGES3, PTPN13, PTPRA, PTPRF, PTTG1IP, PUM2, QKI, RAB14, RAB7A, RABEP1, RABGAP1L, RAD18, RAD51B, RAD9A, RALGAPA1, RALGPS2, RASAL2, RBPMS, REPS1, RFWD3, RGS12, RGS6, RHOC, RILPL1, RPLP2,
RPN2, RPS6KB1, RRBP1, RSF1, RTN4RL1, RUNX1, S100A13, SACK1B, SAMD12, SASH1, SBF2, SBNO1, SCCPDH, SCUBE2, SDHA, SERPINA3, SERPINH1, SF3B2, SFPQ, SHROOM3, SIPA1L3, SKIL, SKP1, SLC24A3, SLC2A10,
SLC31A1, SLC35B1, SLC38A1, SLC38A2, SLC9A1, SLC9A2, SMAD3, SMG1, SMG5, SMG7, SMYD3, SND1, SPATA13, SPATA7, SPICE1, SPIDR, SPOPL, SPTBN1, SRGAP1, ST8SIA4, ST8SIA6, STARD13, STC2, STK38, STX8,
STXBP1, SUGP2, SULT2B1, SUPT16H, SVIL, SYTL2, SYTL4, TAF3, TAF7, TANC2, TAOK1, TBC1D5, TBC1D9, TBCE, TBL1XR1, TCF12, TCF20, TCF25, TCOF1, TCTN3, TECPR1, TERF2, TESK2, TFAP2A, TFDP2,
TGOLN2, THADA, THEM6, THOC2, THSD4, TLE1, TM9SF3, TMED10, TMEM164, TMEM64, TMLHE, TMPO, TMPRSS4, TMTC2, TOM1L2, TPT1, TRIM33, TRIP11, TRIP12, TRRAP, TSC22D1, TUFM, TUT7, TYW5, UBA1,
UBA6, UBB, UBE2E2, UBE2H, UBE2L3, UBE2O, UBE2V2, UBR1, UBR5, UBTF, UGDH, UNK, USP15, USP3, USP32, USP34, USP45, USP53, UTP20, VKORC1L1, VMP1, VPS13B, VPS53, WAPL, WDHD1,
WSB1, WWC1, WWOX, WWP1, XBP1, XPO1, XPO4, XPO5, XRCC2, YLPM1, YWHAE, ZC3H3, ZC3HAV1, ZCCHC7, ZFAND3, ZFC3H1, ZFHX3, ZKSCAN1, ZNF148, ZNF217, ZNF609, ZNF652, ZNF791, ZNRF3
